Organism: Homo sapiens
Source: Enrichr library Sciplex Drug Perturbation Signatures 2025
Set type: genes differentially expressed after treatment with a drug or compound
Resource: https://jaspar.elixir.no/

Up-regulated or higher (500):
AAGAB, ABCA12, ABCA5, ABCC5, ABHD17C, ACSL3, ACTN1, ACVR1B, ADAM2, ADAMTS19, ADCY1, ADGRA3, ADGRV1, ADNP, AGFG1, AHCYL2, AK1, AMBRA1, AMZ1, ANAPC7, ANK3, AP2B1, APOD, APPBP2, AREG,
ARHGAP32, ARID2, ARID5B, ARPC2, ATOSA, ATP6AP1, ATRNL1, ATXN1, ATXN7, B4GALT1, BABAM2, BACE1, BASP1, BBX, BCAP31, BCAR3, BMS1, BPTF, BTBD9, BTN3A3, CA12, CAMKMT, CAPN1, CAPN13, CAPZA2,
CASK, CCDC47, CCDC6, CCDC85C, CCNYL1, CCSER1, CD151, CD24, CD47, CD9, CDK12, CENPB, CEP290, CHD1, CHD6, CHD7, CHLSN, CHST15, CLASP2, CLCN3, CLIC4, CLIP1, CLSTN2, COBL, COL12A1,
COMT, COX5B, COX7A2L, COX8A, COXFA4, CPEB3, CREB1, CRY1, CSNK2A2, CSPP1, CTBP2, CTNNB1, CTSD, CTTN, CUTA, CXXC5, CYB561, CYTH1, DAD1, DARS1, DCAF4, DCAF5, DDHD1, DDX50, DEAF1,
DENND1A, DFFA, DHCR7, DLC1, DLG5, DNAJB6, DPH6, DSCAM, DSTN, ECPAS, EEIG2, EFCAB14, EHMT1, EIF3M, EIF4G2, ELAPOR2, ELAVL1, ELOVL2, ELOVL7, ELP2, EML4, EMP2, ENAH, ENSA, ENTREP1,
EPHA6, EPN2, ERBB4, ERC2, ERRFI1, ESRP2, EXOC4, EZR, FAF2, FAM107B, FAM168B, FAR1, FBXL17, FBXL18, FBXL20, FBXL5, FERMT2, FGF12, FHL2, FLNB, FRS2, FUBP3, FUT8, FXYD3, G3BP2,
GALNT2, GALNTL6, GDNF, GLG1, GNG5, GNGT1, GNL1, GNPDA1, GNS, GPATCH2, GPC6, GPD1L, GPR137, GPRC5A, GRID1, GRINA, GRN, H2BC8, HADHA, HDAC4, HECW2, HNRNPK, HPS3, HSF1, HSPA8,
HSPH1, INHBA, INPP4B, INPP5A, INTS3, IQGAP1, IRF2BPL, IRS1, ITCH, ITPKC, JUP, KAT7, KATNIP, KAZN, KCNK6, KCTD3, KDELR2, KIAA1217, KIAA1328, KIF14, KMT2E, KRT18, KRT8, LARGE1, LGR4,
LITAF, LMNA, LOC102724023, LOC112694756, LPP, LRCH1, LRMDA, LRP10, LRP5, LRPAP1, LRRC41, LRRFIP2, LTBP1, LY6E, LYPLAL1, MAGI3, MALRD1, MAML3, MAN1A2, MAP3K13, MAP3K3, MAPKAP1, MARK3, MARVELD2, MAST4,
MAZ, MBOAT7, MDGA2, MECP2, MED12, MED13, METTL6, MFSD11, MGP, MIA3, MIDEAS, MLEC, MORF4L2, MPDU1, MPHOSPH9, MPP2, MREG, MRPS27, MTCL2, MTSS1, MXD4, MYADM, MYB, MYCBP2, MYH9,
MYO9A, MYOF, N4BP2, N4BP2L2, N4BP3, NAA35, NAALADL2, NBEA, NCAM2, NCEH1, NCOA2, NCOA3, NDUFAF6, NECTIN2, NEO1, NFAT5, NFATC2, NFE2L1, NFYC, NOP58, NOS1AP, NOVA1, NPEPPS, NPLOC4, NPRL3,
NR4A1, NR4A3, NRIP1, NSD2, NSMAF, NSMCE2, NT5DC3, NUCB2, NUMA1, NUP210L, NXNL2, OS9, PALLD, PARD6B, PATJ, PAWR, PCDH7, PCED1B, PCNA, PCNX1, PDCD4, PDIA4, PDIA6, PDZD2, PDZRN3,
PGPEP1, PGR, PHACTR4, PIGT, PITPNC1, PKM, PLD3, PLOD2, PLXDC2, PLXND1, PMEPA1, PMF1-BGLAP, PMPCA, PNKD, POGZ, PPM1E, PPP1R13B, PPP2R5C, PPP6R2, PREX1, PRICKLE2, PRKAR1A, PRKCE, PROC, PRPF6,
PRTG, PSME4, PTP4A2, PTPN2, PTPN3, PTPRG, PTPRK, PUM2, PURA, RAB10, RABGAP1, RABGAP1L, RAD23B, RBL1, RBM26, RBM33, RBM47, RCAN2, RERE, REST, REV3L, RHBDD2, RHOBTB3, RHPN2, RICTOR,
RIOK3, RNF150, RNF167, RNF19A, RNFT2, RPL3, RPL30, RPS16, RPS27, RPS5, RPUSD3, RTN3, RUFY1, SACK1B, SAE1, SAMD1, SAMD12, SANBR, SATB2, SCAMP1, SCAMP5, SDF4, SECISBP2L, SEMA3C, SENP2,
SERBP1, SERPINA3, SEZ6L2, SFTPA2, SGCG, SH3BP5, SH3D19, SH3GLB2, SH3KBP1, SHISA9, SINHCAF, SLC12A2, SLC19A2, SLC25A13, SLC25A25, SLC26A2, SLC27A4, SLC2A1, SLC30A9, SLC38A1, SLC38A2, SLC39A6, SLC43A2, SLC4A2, SLC7A1,
SMURF2, SMYD2, SNRPB, SNTB2, SPINT2, SPOPL, SPPL3, SPTSSB, SQLE, SRBD1, SRPK2, SRRM2, SSR1, ST7L, STAG2, STARD13, STAT1, STC1, STK38L, STRBP, STXBP1, STXBP4, SUFU, SULF1, SULF2,
SUSD6, TBL1XR1, TENT2, TEX264, TFAP2C, TGOLN2, THRB, THSD4, TLK2, TLN2, TM9SF4, TMBIM6, TMED10, TMEM150C, TMEM184A, TMEM214, TMEM41A, TNPO2, TNRC6B, TOB1, TOB2, TPD52, TPM1, TPM4, TRA2A,
TRAM1, TRERF1, TRIM37, TSLIG1, TSPAN12, TUBD1, TXNDC12, TYK2, UBA52, UBE2E2, UBE2G2, UBE2H, UBN1, UBR4, UBXN1, UBXN2A, ULK1, UQCRB, USP22, USP32, USP42, USP47, VCL, VMP1, WDR20,
WDR33, WEE1, WHAMM, WWP2, XBP1, XRN1, XRRA1, YME1L1, YWHAB, YWHAZ, ZC3HAV1, ZCCHC14, ZCCHC7, ZDHHC24, ZER1, ZFP36L1, ZMIZ1, ZMYM2, ZMYM5, ZMYND8, ZNF33A, ZNF516, ZNF609, ZNRF1, ZSWIM7

Down-regulated or lower (499):
PLEKHA5 SETX SYTL2 TOP1 RPL7A CENPP CBX1 SLC16A7 RAD18 ADAR TMEM63A RAB6A ASCC3 SLC9A2 CDT1 ASPM TEAD1 MKLN1 CCDC170 KLF3 FRMD5 PPP4R3B DLGAP3 PLCB1 BIRC6
MRPL13 GPHN SKP1 NUDCD1 ARHGAP5 SRGAP1 TAOK3 POTEF ACTN4 ACTG1 ZFYVE16 TRIP11 RAB31 RCC1 GFOD1 TMEM192 PRRC2C CAMKK2 BRIP1 UGGT1 RSF1 NSD3 ZNF718 KPNB1 SMIM14
GPATCH8 STC2 GNA14 IGF1R UCP2 CDC73 TBC1D9 BCAS4 ADGRL1 ANXA2 BCAS3 SRPK1 ABL1 GSK3B NEBL PDE7A EXOC6 CDK5RAP2 GAN DIP2C TXNIP NT5C3A ARID4B SPIRE1 EIF3A
CSDE1 PSMB4 USP14 PHC3 PKN2 PTPN1 MMS22L CELSR2 RNASE3 PSPC1 ABCC1 FBXW4 CDK6 PMS2 RPL14 UVRAG BOD1L1 SLC24A3 ATXN3 LYPD6B KHSRP SMC4 EXOC5 BCAS1 ZIC1
EEF2 AGO2 SLC4A7 SRSF4 EPHA4 TRMT112 RANBP17 UNC45A ENO1 ARHGAP35 GRHL2 GFRA1 RBMS1 HSPB1 UGCG POLR1A FDPS UBE3A TAMM41 BMPR1A SCFD1 RPL8 KIF1B HECTD4 ATAD2
HNRNPA1 UBTF UBAP2 PHF14 RABL6 GNAS DIAPH3 IMMT NRBP1 EIF2AK2 TRPS1 NDUFS1 GMDS RYK PAPSS2 PITRM1 KRT19 SRRM1 SBF2 KNOP1 RPS6 CHD9 HM13 CHEK2 MLLT10
BRAF STK4 CLINT1 MLPH ATP8B1 PDSS2 IGFBP5 RPS29 CYFIP1 PSD3 DHDDS UBC CLOCK CYP1B1 MBTPS1 BAZ1B CARMIL1 NOP14 RACK1 RB1CC1 NTN1 HMGB1 PSMD6 HSP90AA1 XKR6
SUPT16H LATS1 SEPTIN7 ZBTB7A FBXO34 H3-3B CMSS1 CUX1 MTMR3 GCN1 SASH1 MPHOSPH8 RPS2 ARFGEF3 EXOC6B TXN2 PPP3CA ATXN7L3B PIK3R1 DSPP GREB1 SMYD3 KDM1A CYRIB TMOD3
GPBP1 PBX3 RPS8 RPLP2 TANC2 SLC4A10 NPNT PELP1 COMMD10 TRAP1 STXBP5 UTRN RPLP0 MARK2 NRCAM RTN4 DYNC1H1 CAMK2D ARFGEF2 SND1 HNRNPU ZNF638 EMCN CLSTN1 AKAP13
FANCC VDAC2 CANX PPP2R5E RPS24 PRKCSH ANAPC10 ZFAND3 RAD51B FANCD2 VPS41 ALMS1 UBTD2 APBB2 MGMT ANP32A ERBIN GTF2IRD1 COG5 ANKIB1 RALA GTPBP4 GIGYF2 ATP9A TMSB10
HACD2 SCARB1 PIEZO1 OGFR FANCA NINL ARHGAP17 BMP7 ATP5F1A FANCI MYO1B RPL23A CALM2 MORF4L1 TNKS2 DNMBP GDAP2 GPHRA TNPO3 LDLRAD4 FAM168A SPTBN1 EIPR1 BRCA1 ATP5F1E
PLXNA4 SFPQ TRIM33 HSPA4 TUBA1B TAPBP SET PRKDC CEP350 MYO5A NRG3 ATP2A2 ZNF496 TAC4 PRKCA SYT12 MAN2C1 CCND1 NFIB ADGRG6 SLC4A1AP SLCO3A1 RPS6KB1 ITSN1 HNRNPA2B1
KMT5B LETMD1 BCL2L1 PTEN DNAJB14 RBMX UIMC1 TPD52L1 NRP1 RNF38 RPL32 TAF7 TRIP12 EIF4G1 FRAS1 MTA3 SMYD4 MBD5 ERC1 KPNA2 DBF4 S100A11 LLGL2 BRCA2 DIP2A
MKI67 CNKSR3 WASF2 ESR1 GAPDH GATA3 KANSL3 STAU1 WWOX TMC4 RPL28 AGR2 ANKRD36 BMPR2 CD55 LARP1 PKP4 FAU DPP9 MUC1 SLF2 MLLT3 NAA50 TCF12 THOC2
LDLRAD3 RBPMS SHTN1 SLC7A2 LRBA DDX56 UNK RNF181 RXRA COPE ARID3A PEAK1 XRCC5 ANKRD11 TOM1L2 NUDCD3 PFN1 TPX2 NOTCH2 CCNI PKN1 AKAP10 GSTCD SOS1 RPL6
DDX5 SENP6 PARD3 FAM13B XPOT TBCA PUDP FOXP1 SH3BGRL VPS13B RPS17 MAP4K5 STOX2 PRRC2B TGFB2 MCM4 SLC12A9 ABCB9 ATP5PB PEBP1 EIF3H CREBBP CHD8 ALCAM DROSHA
ELOF1 GSE1 ACOT7 PAICS NT5C2 XRN2 KHDC4 SH3RF1 GLCCI1 EIF6 OSBPL10 TPT1 FUCA2 PRR11 PAPOLA SUGP2 LRP1B WDR45 DHX9 BAZ1A KMT2C LANCL2 TMED3 ANP32B MRTFA
SPNS1 SREBF2 VRK1 CDK13 TBC1D23 MZT2A RASSF8 TASOR2 RPLP1 RMND1 PIP4K2A VPS54 EPC1 NDUFS6 CHD1L PIK3CB PPIA PRDX5 TPI1 NUCKS1 GALNT10 LRIG1 CUL3 JARID2 MYH14
SLC19A1 FASN CDC14A GNAQ IRAK1 NCKAP5 CACNG4 MB21D2 FGF13 HECTD1 MTOR PTBP1 MACF1 PTGES3 VTI1A STAT3 ADCY8 IARS1 DAAM1 U2SURP DHTKD1 CBX5 ZNRF3 TLK1 KAT6B
NUP214 GABPB1 DERL1 BRWD1 DCPH1 UBE3D TICRR PHLPP2 ZNF431 SMARCC1 TAF15 BRD4 MYO6 RUVBL2 HOMER2 PAFAH1B1 HSPD1 HACD3 MUC16 ASH1L TET2 MCCC2 CANT1 ZFP36L2

Gene list: MCF7 A-366 10NM 24H
